Organism: Mus musculus
Source: Enrichr library RNAseq Automatic GEO Signatures Mouse
Set type: genes differentially expressed between conditions of a GEO RNA-seq study

Up-regulated or higher (250):
Acp5, Aebp2, Aff4, Ago2, AI607873, Anxa2, Arap2, Arf2, Arhgap22, Arhgef3, Arl5c, Arl8b, Atmin, Atp1a1, Atp6v0c, Bach1, Basp1, Batf, Bcl2a1a, Bcl2a1b, Bcl2a1d, Bcl2l1, Bcl2l11, Bcl3, Casp4,
Ccl22, Ccnd2, Ccr7, Cd180, Cd274, Cd40, Cd63, Cd80, Cd82, Cd83, Cd86, Cdkn1a, Cflar, Chd4, Cldn1, Clic4, Cpeb4, Crtc2, Csf2rb, Csrp1, Ctsz, Cxcl10, Cxcl16, Dennd4a, Dennd4b,
Denr, Dnase1l3, Dot1l, Dthd1, Dusp2, Dusp5, Ehd1, Ehf, Eif1a, Eno2, Etv3, Fabp5, Fam167a, Fam177a, Fam177a2, Fbxo11, Flvcr1, Fnbp1, Foxp4, Fzd7, Gadd45b, Gas2l3, Gch1, Ggta1, Gm26992,
Gna13, Gosr2, Gpd2, Gpr137b, Gpr183, Gpr35, Gpr55, Gramd1a, H2-Eb2, Hivep1, Hivep2, Hivep3, Hmga1, Hmox1, Hs6st1, Hsd17b11, Icam1, Id2, Ifi30, Ifitm1, Ifitm2, Il1b, Il1rn, Il21r, Il2ra,
Il4i1, Il4ra, Ilf3, Inf2, Irak2, Irf4, Irf5, Itga5, Itgav, Jdp2, Jup, Kdm2b, Kdm5c, Kdm6b, Kif1a, Kif21b, Lad1, Lfng, Lgmn, Lilrb4a, Lilrb4b, Litaf, Lrp8, Lrrc32, Ly75,
Malt1, Map2k3, Map3k14, Map4k4, Mapk6, Mapkapk2, Mapkapk3, Marcks, Marcksl1, Mbnl2, Mfsd12, Mif4gd, Mllt6, Mpp7, Mreg, Mrtfa, Mxd1, Myo1e, Myo1g, Nab2, Nampt, Ncf1, Ncoa4, Ndrg1, Nfatc1,
Nfe2l2, Nfkbia, Nfkbib, Nfkbid, Nfkbie, Nr4a3, Nrp2, Nudt9, Osgin2, Paqr8, Pcyt1a, Pfkp, Phldb1, Phlpp1, Piezo1, Pik3r1, Pik3r5, Plek, Plekhg2, Plscr1, Pogk, Ppp4r2, Prdm1, Procr, Psme2,
Ptafr, Ptger4, Ptpn1, Ptpn23, Pvr, Rab20, Rab7, Rab8b, Ralgds, Rap2a, Rasgef1b, Rel, Rhbdf2, Rhof, Rora, RP24-560O24.2, Samsn1, Sdc4, Sema7a, Spic, Serpinb9, Sik3, Skil, Slc11a2, Slc15a2,
Slc15a3, Slc2a6, Slc38a1, Slc41a1, Slc7a11, Slc7a1, Slfn2, Smad3, Snx11, Socs3, Sp140, Spag9, Specc1, Spred1, Sqstm1, Srgn, Srxn1, St6galnac4, Stat3, Stat4, Stat5a, Stat5b, Stat6, Stx11, Swap70,
Syngr2, Tagln2, Tbc1d17, Tbc1d4, Tent5c, Tes, Tgif1, Timd4, Tle3, Tmem131, Tmem132a, Tnfrsf1b, Tnfsf4, Tnfsf9, Tnip3, Traf1, Txnrd1, Ube2e3, Vav1, Wnk1, Zc3h12c, Zdhhc18, Zfp366, Zfp703, Zhx2

Down-regulated or lower (250):
Tmem181b-ps, Zscan18, Gm20431, BC037034, Igkv16-104, Gpr141, Stx16, Ints6l, Ccpg1, Zmym3, Arrdc3, 9930111J21Rik1, Sgpp1, Pde7a, Ramp1, Pgap1, Cd101, H2ac25, Rasgrp3, Rgs14, Mast3, Card6, Mmp12, Susd3, Tmem156,
Trit1, Sgsh, Fam234b, Ifngr1, Pira2-ps1, Atosa, Gm4017, Slc35h1, Sh3tc1, Xpc, Mycl, Gpr34, Rasgrf2, Evi2b, Csnk1g3, Bcl11a, Casp2, Gvin3, Fbxl20, Tmem170b, Adgra2, Narf, Zbtb14, Cited2, Sirpb1c,
Gbp8, Ppp1r12b, Nsmaf, Ppp1r21, D6Ertd527e, I830077J02Rik, Enpp4, Lpar5, Igkv5-43, Tbc1d10c, Gm5431, RP24-445L16.4, Hps5, Slc43a2, Inpp5f, Dnajb13, Arhgap9, Unc119, Tmem229b, Skint3, Dusp6, Dyrk1b, Rgl1, Pigb, Ptpre,
Marchf1, Rnase6, Slc46a3, Enc1, Prom2, Osbpl2, Fos, Asah1, Klf2, Zfp398, 9930111J21Rik2, Trp53inp1, Nfatc2, Sec11c, Ndst1, Poli, Inpp5b, GM10800, 4930521O11Rik, Ripor2, Sirpb1a, Hps3, Frat2, Txnip, Zer1,
Garin4, Zfp810, Gm18665, Hltf, Rgs18, Cln8, Tfrc, Sla, H1f3, BC017158, Tob1, Tifab, Fbrsl1, Cnr2, Igkv14-111, Ddit4, Ptch1, Klhl18, Tmem74, Dna2, St8sia1, Ighv1-18, Rnf144b, Igkv12-44, S100pbp,
Hdac7, Slc12a2, Clec4a2, Sgk1, Lrrk2, Ypel2, Calhm2, Sgms1, Ampd3, Eef2k, Hpgd, Sirpb1b, Tmt1a, Slc36a1, Plekha2, Ddx3y, Tnfsf8, Agfg2, Mkrn2, Il16, Stard5, Slc4a7, Exoc6, Ptger3, Traf3ip3,
Hes1, Rbfa, Fgl2, Brsk1, Lrrc18, Thap3, Ypel3, Clec4g, Ago4, Tnfrsf13b, Slc12a6, Ccr2, Rhob, Eif2s3y, Smim14, Vsir, Mapk14, Zfp36l2, Hhex, Csgalnact2, Cyp27a1, Uty, Zfp831, Abcg3, Tsc22d3,
Klf4, Ubald1, Fli1, Klhl24, P2ry6, Prr12, Lifr, Crebrf, Gpr155, Elmo2, Gm4707, Ccdc192, Rab30, Igkv9-124, Dipk1a, Bicra, Hlcs, Tmem150b, Arhgap39, Sh2d3c, Rnd3, Lair1, Serpinb2, Kmt5c, Nxpe4,
Bloc1s2, Rhox4d, Rhobtb2, Cd200r1, Map2k6, Abl1, Trim14, Dusp10, Pram1, Snx30, Tmem68, Hdgfl3, Nxpe3, Kbtbd11, AW011738, Sik1, Slc6a12, Fes, Abhd15, Kdm5d, Tmem64, Aph1b, Tex9, Mxd4, Dnajb4,
Lmo2, Fgd2, Ptpro, Pip4k2b, H2ac14-ps, Nfam1, Gba2, Pstk, Mfng, Sap30, Tlr11, Klrd1, Sesn1, Kcnj16, Nxpe1-ps, Ngly1, Trim7, Adcy7, Lbh, Shld2, Pbx2, Zbtb44, Zfp90, Polg2, Mrps25

Set: Bridging Channel Missing Self-Cd47 GSE71165 1
Study: GSE71165
